# GSE127970_1_v_0_ebf1_mouse

Organism: Mus musculus (genes given as human orthologs)
Source: Harmonizome dataset RummaGEO Gene Perturbation Signatures
Set type: gene perturbation
Association: gene-gene perturbation associations by differential expression of genes across RNA-seq samples from NCBI GEO
Measurement: gene expression by RNA-seq

car cells ebf1+/+ prx1+/cre âx80x93 wt replicate strain c57bl/6 bone marrow cd45 cd31 lin pdgfrî±+sca1 vs pas cells âx80x93 ebf1fl/fl prx1+/cre ko replicate strain c57bl/6 bone marrow cd45 cd31 lin pdgfrî±+ sca1+ (RummaGEO, )

Increased expression (1074):
MCUB, GNG12, ALDOB, TGFBR2, CCR3, HPRT1, AGFG2, KLF7, SMARCD2, GASK1B, ZNF365, ECM1, KCTD17, STXBP6, CGNL1, SQOR, IL6ST, PCOLCE2, SNTB2, CLIP3, SCPEP1, MAMSTR, PRRX1, ZNF703, TNFSF9,
VAT1L, HHIP, GDF10, ARL6IP5, FBLN2, VWA1, EMP1, CNOT12, FBLN7, CALM1, HAND2, KERA, PALMD, COL3A1, ORMDL2, ERLN, ABTB3, ADAMTSL4, ALDOA, DNM1, CSGALNACT2, RASL11B, ARSJ, GNPNAT1, LGR5,
UBD, POR, ARHGEF2, LNX1, CMKLR2, NECAB1, BMPR1A, TNS1, PPL, MAP3K2, TWSG1, ADIPOR1, DPP4, PYGL, SLC66A3, CYP2S1, PLD3, FBLN1, ACKR3, MYO1C, STX2, SGK1, CCDC42, MATCAP2, GALNT15,
INF2, DNAJA2, RASSF2, RAMP3, LRRFIP1, SCARA5, CYP2F1, PIK3IP1, RAB7A, KLF4, TSPAN15, TMEM254, FAM167B, PDGFRL, EPYC, HOXD8, SPOP, NBL1, WNT9A, FLRT2, SPTBN1, ARHGAP20, NADK, SLC1A3, BNC2,
AKR1A1, ARHGEF10, NUMBL, DEPP1, KIAA0040, TMEM43, RP2, SMOC2, CPNE8, SLC44A1, SOX5, GML, S100A10, TSC22D3, DUSP1, CD80, CFB, DLK1, THBD, ITM2B, PMP22, MUSTN1, ZFR, THBS2, DIO2,
SDC2, MARCO, NPDC1, TEK, SLC18A1, PLIN2, CSRP1, CPED1, RALBP1, SPON2, PTGFRN, GDF15, CORO1C, FOLH1, RAB11A, MBNL2, MAPRE2, SACM1L, EMILIN3, CLN5, ADAMTS15, CHRM2, FGF16, NINJ1, RNF141,
EMP3, CD248, FOXO6, CRISPLD2, HMCN2, FAM180A, MYADM, ACE, AKAP19, ELOVL5, FRMD6, COL8A2, MATN4, GCLC, RTKN, SCARA3, MYOC, RIOK3, MYOF, DYNC2H1, SOX18, MFAP5, NR3C1, COPG1, ARRDC3,
ITGA5, XPO7, MITF, RHOJ, PPP1R14C, GLCE, CILP2, P4HA3, CSGALNACT1, DUOXA1, AGGF1, WFDC1, HSPG2, RNF130, ATP6V0B, NTRK3, CAST, ENTPD5, STAB2, RPRM, MEDAG, SLC6A7, CD74, PAMR1, CAVIN3,
MFAP2, SEMA3C, GPC3, SIGMAR1, COXFA4L3, PLEKHO2, SBSN, CD44, NTAN1, UBL3, ENTPD2, MATN2, TMEM119, CD164, FLNC, CA11, CCDC149, PDP1, PDGFRA, PPP1R12B, TSPAN3, FKBP1A, NTRK2, USHBP1, CNN3,
ITGAD, STX3, AOX1, MRGPRG, PLEC, TIMP2, C1QTNF5, C1QTNF2, SH3KBP1, LDB2, UNC119B, RAB31, MTNR1B, LYPD2, TLE5, CRLF1, GSC, IL11RA, ITGB5, VDAC3, LIMS2, OSBPL9, SERTAD4, ANXA2, DAGLB,
INMT, CFP, TMEM132C, GRHL3, C10orf105, PITPNA, RBP1, MGP, GALM, LPAR1, PLP2, PLET1, EMILIN2, HBEGF, B3GLCT, ADAMTS6, HCFC1R1, IGFBP6, TOMM40L, DPYSL2, WWTR1, ARL4A, PDHA1, COL18A1, LRIG3,
HHIPL1, IL13RA1, AMDHD1, CAPG, KCTD9, TMIGD1, SCUBE1, ATP6V0E2, MMP2, S100A4, SNX9, ECEL1, MMRN2, SGCB, HADHB, CLIC4, OXSR1, BOC, ATF3, GORASP2, CHAD, ENGASE, BHLHE40, CRABP2, DMD,
WASF2, CYS1, CLIC1, NUTF2, VEGFD, C1QTNF1, CLVS2, CXXC5, POSTN, NIBAN1, IL16, CSRP2, PCSK6, FUCA1, CSNK1E, LMO3, PRAF2, GULP1, ECM2, THY1, KRTDAP, SDC4, CCPG1, ANXA4, CHP1,
FSTL3, SLC11A1, SLC7A8, UTS2R, PRRX2, IL18, TNXB, LSP1, CMTM8, ADGRG2, NOVA1, CRY2, ATOSB, FHL1, RIN2, LRRC17, PKD2, CLEC1A, DSTN, SESN1, CCND2, EXOSC1, TMEM50B, LAMC2, IGFBP7,
EPHX1, TMEM106A, WNT2, ATP2A2, OAF, NCS1, SESTD1, ENPP2, CYRIA, P4HA2, PRELP, SLCO2A1, ANGPTL1, LGI4, DLG4, CCDC6, PRKCA, CALHM5, PRRT2, HS2ST1, SQLE, OXR1, HOPX, APBB1, TPD52L2,
NMB, SFT2D2, ARHGEF40, MN1, CDH13, BPNT1, RNF13, CD47, VCAN, FOXP1, IGF1, DBX2, PALM, PARVA, F2RL1, SLC25A12, STT3A, PRR13, RTL3, UCK1, CCN3, RAB2A, PITPNM2, RILP, CLTB,
P2RY6, ANXA7, RNASE4, TTC9, PLPP1, CD5L, ACVR1C, ANXA3, TXNIP, ELOVL1, GOT1, TMEM65, CA5B, USP2, TPST1, ATP6AP2, CLIC5, EZR, S1PR2, ARL1, ASAP2, CD55, PLIN3, TDO2, EGLN1,
CALCRL, EEIG2, RRAGC, ANGPTL2, PTGES, F2R, CDH22, NFIX, GAS2L1, UACA, TPM4, EML1, ADAM9, RORA, TNN, LDLR, CFD, PFKP, MTAP, CYB5A, SPTAN1, ARSI, MMP19, TAMALIN, SOD3,
GPSM2, TGFBI, CRYAB, HTRA1, SIRT2, HEG1, TMEM50A, PCOLCE, STXBP3, FGF18, FAM124A, RAB21, TAGLN2, HSPA12B, ABHD4, RGMB, IRAK1, GALNT16, ITPKB, CTTNBP2NL, KCNJ9, NFIC, RAB3D, LAMP1, MSN,
HSD17B10, RECK, LRP1, RAP2A, TNFSF8, RASGEF1B, SULF2, ABCA2, SPRN, SCN7A, ACKR2, OPN1SW, MKRN2, RAMP2, CCDC80, PTTG1IP, PLVAP, CDK2AP2, NID1, COL15A1, LYSMD2, ANK2, CMTM3, COL14A1, SYNGR2,
MLANA, PTHLH, FAM171B, PKD1, HSD3B7, STK32A, INHBB, CHD9, SIRPA, GLIS2, OPCML, FABP4, NSG1, TLR7, AHNAK, CDA, SCG3, MGLL, ADAM33, CYP26C1, IGSF8, CTSK, AASS, HYCC1, ADGRD1,
ALDH1A3, THBS3, DCN, PDPN, FCHSD2, PEX5L, CSPG4, CXCL13, SQSTM1, ADAMTSL5, MAN1A1, A4GALT, PLAT, AGPAT4, RADIL, NPY, DNMT3L, RTN4, IFI27L2, PPP1R14B, ABHD14B, POGLUT3, GGA2, AKTIP, AQP4,
ARHGAP44, ID2, DYNLT3, SPARCL1, OSR2, COL5A1, SEC14L1, CCDC33, MRC1, BZW1, PTN, NAA60, FAM32A, ADAMTS5, IL15RA, CTSD, CAPN2, NEK5, NT5E, RNF145, ABLIM1, HR, REEP1, DPT, ADPRH,
PRNP, RNH1, CAPN6, INHBA, PLCB4, FEZ1, GPR137B, JCAD, CARHSP1, SLC7A2, EBF2, IMPG2, APOD, P4HA1, AQP1, CYGB, CAB39L, FAM216A, HAS1, CPXM2, B4GALT5, CD81, GATA6, RNF112, NDRG3,
ZBTB20, HMCN1, LGALS3, CTSB, RAP1A, MEST, GNGT2, OLFML1, TXNDC17, VPS26A, GPR39, RAB11FIP5, ANPEP, MAN1C1, CMIP, RORB, UAP1L1, GLUD1, CCR9, GPRC5A, GDPD5, SHTN1, TUBA1A, HSPB8, PROCR,
DKK3, RHOA, TUBB2A, TPM3, PXDN, CYP51A1, ASAP3, FGF10, CD109, MAMDC2, PJA2, YBX3, CYB5R1, ASPN, MTUS1, STK38L, THBS4, PFN2, GNAS, HEXB, AUTS2, STRA6, DPP7, ZNHIT6, LRRC8C,
ITIH2, ZMYND11, ARHGAP36, SFRP2, CHI3L1, COL4A5, SNX24, TSPAN11, TAC1, SLC31A2, FXYD5, NPEPPS, CDH9, MARCHF2, SDCBP, GNG4, GFPT2, FOXO1, TMEM100, PILRA, DST, MORC4, CDH5, OXCT1, WNT11,
SLC1A4, ABCC3, SPOCK2, RHOQ, UQCC2, SAR1A, CTSS, FILIP1L, CREB5, FGL2, HSPA4L, BNIP3, GHITM, TMED10, TLCD5, C1QB, SH3GL3, PKM, SMIM14, FAIM2, PODN, NREP, STMN2, IFIT2, RAB7B,
PACSIN2, SHB, PEA15, CDH19, LAYN, DBN1, NUCB2, NAV1, STMND1, LYNX1, PLS3, NPTXR, AIF1, MIP, ATP9A, MBNL1, TTC39C, DUOX1, GALNT2, CYP27A1, LMNA, DAB2, GLIPR2, SACK1F, PLXDC1,
FYN, TBX4, AHNAK2, TMC7, RILPL2, QPCT, NPPC, ARHGAP21, ACTA2, MXRA7, TMOD2, FER, REEP5, SVIL, MMGT1, CELF2, ATP6AP1, TRAM2, IFI30, MAT2A, CDON, DDAH2, EFCC1, DKK2, LIMA1,
AOPEP, C1QTNF7, SNX32, COXFA4L2, SLC7A13, CCDC3, RXFP2, DAP, RCAN1, GABARAPL1, CYP4B1, ITPR3, DUSP18, EREG, HMOX1, SH3D19, ADCY7, CAVIN1, CHST12, VIM, SLC26A1, ANXA5, ADK, FSTL1, NDN,
MAP6, SLC7A5, TRIM29, SFXN3, ARPC1B, FNDC1, KCNJ8, SORBS3, VTI1B, CCDC92, TRIP10, SLC49A4, FCHO2, PLEKHA6, SGPP1, CHIC2, TUBB6, PLA2G2E, IL10RA, LPIN3, ARL5A, SSC5D, FKBP2, DHRS9, ITGA7,
PTGS1, SPAG9, TPRG1L, F13A1, S100A16, SERPINF1, NRN1, TMEM196, UGP2, AP2M1, KCTD16, SLC16A9, RGS5, CAV1, SERINC5, PLOD1, MASP1, LGI2, ACOT9, BICD2, SFRP4, RNFT1, NTN1, ITM2A, CLCA2,
SLCO2B1, RAC1, RUSC2, CTSL, SLC48A1, CD68, PRDM8, PLK3, LGALSL, EBF1, CALHM2, GIMAP4, DEGS1, CADM3, CARD19, ALKAL2, LRRC32, CLEC3B, DUSP14, TNFRSF10B, TMEFF2, GMNN, CD38, HIC1, CYP24A1,
MICAL1, TMEM158, FXYD6, QPRT, MXRA8, OGN, PON1, KDSR, LAPTM5, PTPN5, NOX4, SCAMP4, DACT3, TMEM237, CAV2, AXL, MTMR11, HOXD9, WNT5A, WDSUB1, F9, NCEH1, TMEM255B, COL6A1, PTMS,
TSPAN2, S100G, AKAP13, BDH2, STEAP3, LIPA, ANKRD39, PPP3CA, CALB2, RGL1, METTL24, MAP1B, SLURP1, EFEMP1, LMBR1, WIPF1, LAMA2, HTRA3, WEE1, GALNT18, IL4R, GALR2, COL6A2, KIAA0513, PLSCR4,
GPNMB, PDE8A, BCR, ZNF385B, JAM2, SNX3, AVPI1, CAMK4, IL33, SIKE1, PSMD11, GDA, CYP26B1, ANXA11, CRIP2, ACP5, CAMK1D, GPX1, ACTG1, AJAP1, NFIA, CRISPLD1, MMP14, FAM174C, TBC1D10A,
TSPO, PI16, HIVEP2, KLC1, C1orf87, GOLIM4, NTN4, COL6A3, OSBPL3, FAM234A, ARMH4, SSPN, ADD3, COLGALT2, GLE1, TTC7A, LGALS1, CYB5R3, FDPS, BCAP31, NAAA, CILP, E2F6, SEMA3E, SLC6A2,
TMEM63B, CLCN5, CYB561, ALDH2, BARX1, PCYOX1, NEK7, PDE4B, ANXA1, ITGBL1, ADAM22, EPB41L2, SYNE1, CRIP1, FMOD, TNFAIP6, LRRC15, KRT16, XBP1, TXNDC5, FRMPD4, STMN4, NDRG4, LAMP2, TIMP3,
GPATCH11, ABHD5, MEOX2, EPS8, LRRN4CL, ANGPTL7, FBXO31, LY6E, RABGAP1L, CACHD1, NFIB, NCKAP1, FBXW11, CLSTN1, OCIAD2, ATP8B1, ITIH5, ZNF521, CD9, TGFB2, CSF2, HTRA4, PRG4, RAB3IL1, NGEF,
GSN, MFAP4, TRIM47, TBC1D14, DMKN, COQ8B, TPCN2, GAP43, KIF5B, UAP1, PGAM1, PPP2R2B, ARK2C, CHMP3, CD34, REXO2, UCHL1, TNFRSF12A, PMEPA1, C1QA, PHLDA3, OMA1, CLIP4, C1QC, TM4SF1,
EDIL3, MSMO1, S100A6, EFHD1, ZNF385A, VSIR, TXN, NDRG1, CDC42, TULP4, PLD5, KLF2, MATN1, CSF1R, TSPAN5, GNG8, CYSTM1, TRAM1, TPPP3, VAMP4, PRSS23, TMBIM1, ABI3BP, UGDH, PENK,
CAPZB, YWHAH, IFT172, ST3GAL2, YWHAQ, EGFL6, PRSS12, ARHGEF28, AFF3, AQP2, ARF3, DSEL, NDFIP1, ASAH1, PDLIM7, SYT11, ATP1B1, TPBGL, PRLR, TACC2, TRNP1, TRHDE, AACS, TMEM107

Decreased expression (1441):
ABCC9, ABCG2, ABHD12B, ABHD15, ABI2, ACADS, ACHE, ACKR4, ACOX1, ACRV1, ACSS3, ACVR1, ACY3, ADAM12, ADAM2, ADAM28, ADAMTS1, ADAMTS10, ADAMTS14, ADAMTS2, ADAMTS9, ADAP2, ADCY2, ADCY6, ADCYAP1R1,
ADGRF5, ADGRL2, ADIPOQ, ADIPOR2, ADISSP, ADORA2A, ADRA2A, ADSS1, AGER, AGPAT5, AGPS, AGRN, AGT, AHCYL1, AJUBA, AK2, AK3, AK5, ALAS1, ALDH16A1, ALDH1A2, ALOX5AP, ALPL, ALS2CL, ALX4,
ALYREF, AMIGO2, AMOTL2, AMPD2, ANAPC13, ANGPT1, ANGPT2, ANGPT4, ANGPTL4, ANKRD11, ANKRD50, ANP32B, ANP32E, AP1S1, APBB2, APEX1, APOBEC1, APOE, AQP7, ARHGAP15, ARHGAP42, ARHGAP45, ARHGAP6, ARHGDIB, ARHGEF26,
ARID5A, ARL6IP6, ARLN, ARMC3, ARRDC4, AS3MT, ASAH2, ASB10, ASPH, ATAD5, ATP13A3, ATP5F1E, ATP5MC3, ATP5MJ, ATP5MK, ATP5PD, ATP6V1C2, ATP6V1G2, ATP8B4, ATXN1, AURKA, AURKAIP1, B2M, B4GALNT1, B4GALT3,
B4GALT6, BAIAP2L2, BAMBI, BARD1, BASP1, BATF, BAZ1A, BAZ1B, BAZ2A, BCAR1, BCAT1, BCL10, BCL3, BEX3, BID, BIRC5, BMP3, BMP4, BMP6, BMP8A, BMP8B, BRCA2, BRD4, BST2, BTBD7,
BTG1, BTG3, BTLA, BUB1B, BZW2, C11orf96, C12orf75, C16orf90, C17orf114, C1orf115, C1orf198, C1orf226, C1orf54, C1QTNF12, C20orf96, C21orf91, C5orf22, C6, C6orf47, C6orf62, C8orf58, C8orf82, CA1, CA2, CA3,
CADM1, CADPS2, CALD1, CALM2, CAMK2A, CBFA2T3, CBLN1, CBLN2, CBX4, CCBE1, CCDC12, CCDC125, CCDC190, CCDC194, CCDC62, CCDC88A, CCDC88B, CCL19, CCL2, CCN1, CCN2, CCN4, CCN5, CCNB1, CCND3,
CCNE2, CCNF, CCNG2, CCNY, CCR1, CCR2, CCR8, CD14, CD160, CD1D, CD200, CD302, CD37, CD52, CD63, CDC20, CDC25A, CDC26, CDC34, CDC42BPG, CDC42EP1, CDC42EP3, CDCA8, CDH11, CDH15,
CDH16, CDH2, CDK1, CDK4, CDK5R1, CDK6, CDK8, CDKL1, CDO1, CDT1, CEBPA, CEBPB, CEBPD, CENPA, CENPF, CENPP, CEP55, CFAP43, CFDP1, CFH, CFL1, CGREF1, CHADL, CHAF1A, CHAF1B,
CHCHD2, CHD7, CHD8, CHKA, CHL1, CHN1, CHRDL1, CHRNA1, CHST15, CHST5, CIAO2A, CIB1, CIMAP1B, CISH, CITED2, CITED4, CKAP4, CKS2, CLDN1, CLDN10, CLK1, CLK4, CLMP, CLSTN3, CMBL,
CNKSR3, CNMD, CNN2, CNNM1, CNPY2, COL11A1, COL11A2, COL13A1, COL22A1, COL24A1, COL25A1, COL2A1, COL8A1, COL9A1, COL9A2, COL9A3, COPS9, CORO1A, COX6B1, COXFA4, CP, CPA3, CPB1, CPE, CPZ,
CREB3L1, CRTAP, CRYM, CSF1, CSK, CSMD1, CSNK2A2, CSRNP3, CSRP3, CST7, CTBS, CTDSP1, CTDSPL, CTHRC1, CTNNB1, CTNND1, CTSG, CTSH, CUL1, CUX2, CX3CL1, CXCL12, CXCL14, CXCL9, CYFIP2,
CYP1B1, CYSLTR2, CYTL1, DACT1, DAPK2, DAXX, DBF4, DBP, DCBLD1, DCLK2, DCPH1, DCTD, DCXR, DDI2, DDIT4, DDR1, DDX17, DENND2B, DEPTOR, DHDH, DHX38, DIPK1A, DIPK2A, DIRAS2, DISC1,
DKK1, DLG3, DLG5, DLX5, DLX6, DMAC1, DMTF1, DNAH8, DNAJB1, DNAJB9, DNAJC2, DNASE2B, DOCK8, DOHH, DPEP1, DPY30, DPYD, DRD4, DTX4, DUSP4, DUSP5, DUT, E2F3, E2F4, EBF4,
EDA, EDAR, EEF1B2, EEF1D, EEPD1, EFEMP2, EFNA5, EFNB1, EFNB3, EGR2, EHD3, EIF3F, EIF3K, EIF5A, ELANE, ELF2, ELL2, ELOVL4, EMC10, EMC6, EMILIN1, EML4, ENAH, ENPP4, ENPP5,
ENPP6, ENTPD3, ENTREP2, ENY2, EPAS1, EPB41L4B, EPDR1, EPHA2, EPHX2, ERAP1, ERH, ERLEC1, ERLIN2, ERMP1, ERP29, ERRFI1, ESM1, ETNK1, EVA1A, EVA1B, EVA1C, EVL, EXOC3L4, EXOSC5, EXTL3,
FAAP20, FADS3, FAH, FAM107B, FAM110D, FAM135B, FAM13A, FAM174B, FAM20A, FAM20C, FAM234B, FAM43A, FAM78B, FANCA, FANCC, FAP, FARP2, FAT1, FAU, FBL, FBLN5, FBN2, FBRSL1, FBXL7, FBXO10,
FCN1, FEN1, FGD3, FGD6, FGF3, FGF7, FGFR2, FGFR3, FGFRL1, FGL1, FHDC1, FHL2, FHOD3, FIGN, FIGNL1, FKBP10, FKBP11, FLNA, FLVCR2, FMNL3, FMO2, FMO3, FOSB, FOSL2, FOXC1,
FOXC2, FOXO3, FOXS1, FRK, FRMD4A, FSAF1, FSCN1, FST, FUCA2, FZD5, FZD9, G0S2, G3BP1, GAA, GADD45B, GADD45G, GAL3ST1, GALNT5, GARIN3, GAS6, GATA1, GATB, GATD1, GBE1, GCNT2,
GDPD2, GGACT, GGT5, GGTA1, GHRL, GJA1, GJB6, GJD3, GLRX, GLRX5, GMDS, GMFG, GNAI1, GNAO1, GPAT2, GPC1, GPC6, GPM6B, GPR153, GPR171, GPR176, GPR18, GPR50, GPR88, GPRC5C,
GPRIN3, GPSM3, GPX8, GRB14, GREM1, GRIFIN, GRTP1, GSR, GTF2I, GTF2IRD1, GTPBP2, GUCY1A1, GUCY1B1, GYPC, H1-10, H2AJ, H2AZ1, H3-3B, H6PD, HAGHL, HAPLN4, HAUS3, HCAR2, HDAC6, HDC,
HELZ, HEPH, HES1, HEY1, HEYL, HFE, HINT1, HIVEP3, HK3, HMGB2, HMGB3, HMGCLL1, HMGN2, HNMT, HNRNPA0, HNRNPA1, HNRNPA2B1, HNRNPA3, HNRNPAB, HNRNPC, HNRNPD, HOXA1, HOXA5, HOXB2, HOXB4,
HP, HPGD, HPN, HSD17B7, HSF2BP, HSP90AA1, HSPA5, HSPE1, HVCN1, IBSP, ICA1, ICAM4, ID3, ID4, IDH2, IDNK, IER5, IFFO2, IFITM5, IFNAR2, IFNGR2, IFT43, IGFALS, IGFBP3, IGSF3,
IKZF2, IL12A, IL15, IL1B, IL1R1, IL1R2, IL1RN, IL34, IL7, IMP3, IMPDH1, INAFM1, INAFM2, INPP4B, INSC, INSIG2, INTS15, IPO9, IRF1, IRS1, IRX3, ISCA2, ISG15, ISLR, ISYNA1,
ITGA1, ITIH6, ITM2C, JAK3, JUN, JUNB, KALRN, KANSL3, KAZALD1, KBTBD11, KBTBD8, KCNIP3, KCNK1, KCNK12, KCNK2, KCTD12, KIAA1210, KIAA1217, KIAA1958, KIF11, KIF2C, KIFC3, KIRREL1, KISS1R, KIT,
KITLG, KLHDC8B, KLHL24, KNG1, KPNA2, KTI12, L3MBTL1, LACC1, LAMB1, LANCL1, LARP1B, LBH, LDHB, LDLRAP1, LFNG, LGALS3BP, LIFR, LIMCH1, LIMD2, LIMS1, LINC02610, LINGO3, LIPC, LMAN2L, LMO4,
LMO7, LOX, LOXL1, LPAR3, LPL, LRCH1, LRMDA, LRP4, LRPAP1, LRRC1, LRRC58, LSM3, LY6G6D, MACIR, MACROH2A2, MAD2L1BP, MAF, MAGED1, MAGEH1, MAGI2, MAN2A2, MAN2B2, MAOB, MAP3K11, MAP3K14,
MAP4K3, MAP4K4, MAPK14, MARCHF3, MARCHF9, MARCKS, MARCKSL1, MARK1, MATCAP1, MBD2, MC5R, MCEMP1, MCM3, MCM4, MCM5, MCM7, MDFI, MDGA1, MDK, MED13, MED13L, MEF2C, MEGF10, MEIG1, MELTF,
MEPCE, MEX3A, MFHAS1, MFSD2B, MGMT, MIA, MICAL3, MICALL2, MIDN, MIEF2, MIX23, MLF1, MLIP, MMD, MME, MMP12, MMP13, MMP17, MMP23B, MMP24, MMP8, MNAT1, MNS1, MOB3B, MOCS1,
MOGS, MORC1, MPDZ, MPL, MPO, MPP2, MPPED2, MPZL1, MRGPRE, MRO, MRPL18, MRPL24, MRPL42, MRPL52, MRPS18C, MRPS6, MSI1, MSRB1, MTA2, MTFP1, MTSS1, MTSS2, MXD4, MXI1, MYB,
MYC, MYD88, MYH9, MYL12B, MYL3, MYL9, MYLIP, MYLK, MYLK4, MYO10, MYO18A, MYO1B, MYO1F, NAGK, NAPSA, NCBP1, NCMAP, NDUFA3, NDUFB2, NDUFB8, NDUFC2, NDUFS4, NECAP2, NECTIN2, NEDD4,
NEDD9, NEGR1, NEK6, NELL1, NET1, NEURL4, NFKBIA, NFKBIE, NFKBIZ, NFU1, NHERF1, NHERF2, NID2, NINL, NKD2, NKG7, NLRP12, NME3, NME4, NNAT, NNMT, NOL3, NOP58, NOTCH3, NPM1,
NPR3, NPTN, NR1D1, NR4A3, NRBF2, NRBP2, NRCAM, NRG2, NRIP2, NRP1, NRP2, NT5C2, NT5DC2, NUAK1, NUCB1, NUCLEOLIN, NUDT1, NUDT14, NUDT4, NUDT5, NUFIP2, NXNL1, OAT, OAZ1, OBSL1,
ODC1, OLFML2A, OLFML2B, OLFML3, OPTC, OR10G6, OR1I1, ORAI2, OSBPL8, OSTN, OTOA, OTUD1, OTULINL, P2RX2, P2RX4, P2RY14, P3H1, P3H2, PA2G4, PABPC1, PABPC4, PABPN1, PACSIN1, PAIP1, PAK1,
PALLD, PALM2AKAP2, PAN3, PANX3, PAPPA, PAQR8, PARD6G, PARP10, PAWR, PBX2, PCBP1, PCDHAC2, PCDHGC4, PCGF2, PCK2, PCLAF, PCNA, PCNX1, PDCD4, PDE1A, PDE2A, PDE6H, PDE9A, PDGFD, PDGFRB,
PDHX, PDIA2, PDIA4, PDIA5, PDIA6, PDK3, PDK4, PDLIM2, PDP2, PDZD11, PDZRN4, PEAK1, PELO, PET100, PFAS, PFKL, PGBD5, PGD, PGF, PGLYRP1, PGRMC1, PGS1, PHACTR1, PHB1, PHEX,
PHF1, PHF5A, PHOSPHO1, PICALM, PIK3R1, PIM3, PIP5KL1, PITX2, PIWIL4, PJA1, PKNOX2, PLA1A, PLA2R1, PLAC8, PLAGL1, PLEKHG2, PLEKHH3, PLEKHJ1, PLEKHM3, PLPPR3, PLSCR2, PLXNA2, PLXNB1, PLXNC1, PLXND1,
PMVK, PNRC1, PODNL1, POLD1, POLDIP2, PON2, PON3, PORCN, POU2AF3, PPARG, PPFIA2, PPFIBP2, PPIB, PPIF, PPM1E, PPM1K, PPP1R10, PPP1R26, PPP1R3B, PPP1R9B, PPP2CB, PPP4C, PPY, PRDM11, PRDX4,
PRDX5, PRIMPOL, PRKAA2, PRKAR1A, PRKAR2B, PRKCSH, PRMT1, PROS1, PRP4K, PRR11, PRR16, PRRG2, PRRT1, PRSS35, PRSS57, PRTN3, PSD4, PSMA1, PSMA7, PSMB10, PSMB5, PSMB8, PSMB9, PSME2, PTCH1,
PTCHD1, PTEN, PTGDR2, PTGER4, PTGES3L, PTGFR, PTGIS, PTH1R, PTK7, PTPA, PTPN12, PTPN13, PTPN14, PTPN2, PTPN7, PTPRD, PTPRK, PTX3, PURB, PURG, PXDC1, PXK, PXYLP1, PYCR1, PYGM,
PYROXD2, R3HDML, RAB20, RAB27A, RAB27B, RAB8B, RACGAP1, RACK1, RAD51B, RAI14, RAMP1, RANBP17, RAP1GAP, RAPGEF3, RAPGEF5, RASA3, RASA4, RASGRP2, RASL11A, RBL1, RBM25, RBM27, RBMS1, RBMS3, RBPMS,
RCBTB2, RCC2, RCHY1, RCN1, RCN3, RCOR2, RDH10, REL, REP15, REXO1, RFC2, RFFL, RFTN1, RGL3, RGS16, RGS18, RGS2, RGS3, RGS7BP, RHBDL2, RHOD, RMND1, RNASEL, RNASET2, RND3,
RNF125, RNF139, RNF149, RNPEP, ROBO1, ROBO2, ROBO3, RPA3, RPL10A, RPL12, RPL13A, RPL17, RPL18, RPL22L1, RPL26, RPL27A, RPL28, RPL29, RPL35A, RPL36, RPL38, RPL39, RPL41, RPL6, RPL7A,
RPL8, RPL9, RPLP1, RPLP2, RPS11, RPS15, RPS20, RPS21, RPS26, RPS27A, RPS28, RPS29, RPS3, RPS3A, RPS6, RPS7, RPS8, RPS9, RPSA, RRAD, RSPO2, RSPO3, RTN4RL1, RUNX1, RUNX2,
RUNX3, RYK, S100A1, S100A8, S100A9, S100B, S1PR1, S1PR3, SAMD1, SAMD13, SAMD15, SAMHD1, SARAF, SARS2, SATB2, SCAND1, SCGB3A1, SCGN, SCLY, SCN3A, SCTR, SDC1, SDK2, SELENOH, SELENOP,
SELL, SEM1, SEMA4D, SEMA5A, SEMA6D, SEMA7A, SEPTIN4, SEPTIN8, SEPTIN9, SERINC3, SERP1, SERPINA12, SERPINE1, SERPINE2, SERPINH1, SESN2, SETD1B, SF3B3, SFPQ, SFRP1, SFT2D1, SFXN1, SGMS2, SGO2, SH2D3C,
SH3BGRL, SH3BP4, SH3PXD2A, SH3RF1, SH3RF2, SHC1, SHCBP1, SHD, SHF, SHH, SHISA4, SHOX2, SHROOM2, SHROOM3, SIAH2, SIL1, SIRT1, SIRT4, SIX2, SKAP2, SLBP, SLC12A4, SLC12A7, SLC13A5, SLC19A1,
SLC20A2, SLC22A3, SLC24A3, SLC25A10, SLC25A5, SLC26A7, SLC27A6, SLC29A1, SLC2A13, SLC2A3, SLC31A1, SLC35G1, SLC36A2, SLC37A3, SLC38A10, SLC38A6, SLC4A5, SLC50A1, SLC52A3, SLC5A3, SLC6A6, SLC8A3, SLIT2, SLITRK6, SLX4IP,
SMAD6, SMAD7, SMAGP, SMARCA1, SMARCC1, SMARCD1, SMARCD3, SMC2, SMCO3, SMG7, SMIM1, SMIM24, SMIM38, SMOC1, SMPD3, SMTN, SNAI1, SNAI2, SNORC, SNRNP48, SNRPB2, SNRPD1, SNRPE, SNTB1, SNX11,
SNX19, SNX30, SOAT1, SOCS3, SOD2, SON, SORBS2, SORT1, SOS1, SOX12, SOX30, SOX4, SP100, SP7, SPACA1, SPARC, SPATA13, SPC24, SPEG, SPHK1, SPNS2, SPON1, SPP1, SPRY1, SPRY4,
SRCAP, SRF, SRL, SRP19, SRPX, SRPX2, SRRM2, SSR2, SSRP1, SST, SSUH2, ST3GAL3, ST3GAL6, ST6GALNAC2, ST6GALNAC4, ST6GALNAC6, ST8SIA2, STARD8, STAT1, STAT2, STAT5A, STAT5B, STEAP4, STK17B, STK39,
STMN1, STRN, STX6, STX7, STYXL2, SUB1, SUFU, SULF1, SULT1A1, SUSD2, SWAP70, SYCE2, SYDE1, SYNPO, SYS1, SYT6, SYT9, TACC3, TAF1D, TANC1, TAP1, TAP2, TAPBP, TAPBPL, TBX2,
TCF15, TCF7, TCIRG1, TDP1, TEAD1, TEAD2, TENT5A, TEX15, TEX30, TFCP2, TFDP1, TGFBR3, TGIF2, THBS1, THSD4, THSD7A, THUMPD2, TIFA, TIMELESS, TIMM13, TIMP4, TKFC, TLCD2, TLE2, TLN2,
TMA16, TMA7, TMBIM6, TMCO1, TMEM132A, TMEM161B, TMEM171, TMEM176A, TMEM176B, TMEM178A, TMEM182, TMEM203, TMEM208, TMEM223, TMEM255A, TMEM35B, TMEM40, TMEM51, TMEM59, TMEM62, TMEM86A, TMEM9, TMIE, TMSB10, TMSB4X,
TNC, TNFRSF19, TNFRSF1A, TNFRSF21, TNFSF11, TNIK, TNIP1, TNS3, TOMM6, TOR1AIP2, TOR2A, TP53INP2, TPM1, TRAF2, TRAPPC14, TRARG1, TRH, TRIB1, TRPA1, TSC22D1, TSFM, TSPAN12, TSPAN14, TSPAN17, TSPAN32,
TSPAN4, TSPAN6, TTC23L, TTC24, TTC39B, TTYH3, TUB, TUBA1C, TUG1, TUSC1, TWNK, UBA7, UBAP2, UBE2E3, UBE2F, UBE2Q2, UBR1, UBXN8, UCMA, UMAD1, UNC13D, UNC5B, UNC5C, UPK1B, UQCRFS1,
UQCRH, USP53, USP6NL, VAMP5, VARS1, VASN, VASP, VCAM1, VDR, VEGFA, VEGFC, VEZT, VGLL4, VLDLR, VRK3, VSNL1, VSTM4, WDR1, WDR72, WDR86, WIF1, WNT4, WWC1, XYLT2, ZBTB2,
ZC3H12A, ZCCHC14, ZEB2, ZFAND1, ZFHX4, ZFP36, ZFP36L1, ZFP36L2, ZMYND19, ZNF296, ZNF606, ZNF608, ZNF618, ZNRD2, ZNRF1, ZWINT

Study: GSE127970
Link: https://rummageo.com/term-search?q=GSE127970
